Organism: Rattus norvegicus
Source: Enrichr library DrugMatrix
Set type: genes differentially expressed in rat or human cells and tissues after a compound
Resource: https://ntp.niehs.nih.gov/drugmatrix/

Up-regulated or higher (319):
Abcd3, Abi1, Acaa1b, Acaa2, Acadl, Acadvl, Acox1, Acsl1, Acss2, Adam10, Adam15, Adh1c, Adi1, Ahcy, Ak4, Akr1b1, Amacr, Ammecr1l, Ankrd13c, Anpep, Anxa5, Apcs, Aqp4, Arf4, Arf5,
Arl1, Aspg, Atf3, Atp1b3, Atp2b1, Atp5pb, Avpr2, Bckdk, Bmal1, Brd2, Bsg, Btg2, Calm2, Calm3, Canx, Capn1, Ccl20, Ccl6, Ccni, Ccnl1, Cd63, Cdc42, Cdc50a, Cdh1, Cdkn1a,
Cebpd, Ces1c, Chkb, Chmp5, Chpt1, Cib1, Clcnka, Cldn3, Clic4, Clk4, Clp1, Cltrn, Cnnm3, Comt, Copb2, Cox5a, Cox7b, Cpq, Cpt1a, Cpt1b, Crem, Crot, Csad, Csrp1, Ctbp1,
Ctsc, Ctsd, Ctsf, Cubn, Cxcl10, Cxcl11, Cyb5a, Cyb5b, Cyp2e1, Cyp4a8, Dcn, Decr1, Dhtkd1, Dmgdh, Dock9, Dpp4, Dusp5, Dynll1, Ehhadh, Enpep, Ephx2, F3, Faap24, Fbp1, Fbxw11,
Fkbp1a, Fmo1, Fos, Fth1, Fzd5, G6pc1, Gadd45a, Gamt, Gclm, Gdf15, Gem, Ghdc, Gk, Gldc, Gnmt, Gpx3, Gstm1, Guk1, H1f0, Haao, Hacl1, Hao2, Hbs1l, Hdip1, Herpud1,
HIST1H4B, Hk1, Hmga2, Hmgn3, Hnmt, Hprt1, Hspa4, Hspa5, Hspa8, Ibsp, Ier2, Ifrd1, Igfbp5, Ip6k1, Irf2bpl, Itgb1, Itprid2, Jak3, Jun, Junb, Kank1, Kansl2, Klc1, Klc4, Klk1b3,
Lamp1, Lamp2, Laptm4b, Ldha, Ldhal1, Lgals3bp, Litaf, LOC103690178, LOC120101643, LOC286991, Lrp2, Lrpap1, Lrpprc, Lsr, Lypla2, Macrod1, Mal2, Manba, Mcl1, Mdh1, Mfn2, Mgat3, Mgll, Minpp1, Mob4,
Mpc1, Mpst, Mrps7, Mtarc2, Nat8f3, Ndufb8, Nedd8, Nek7, Nfe2l2, Nipsnap1, Nlgn2, Nlrp6, Nme2, Nr1h4, P4hb, Pax8, Pbld1, Pccb, Pdia3, Pdia4, Pdk4, Per1, Pgam1, Pgrmc1, Pklr,
Pkp4, Plat, Plau, Plcg1, Plk2, Plpp3, Pnpla2, Pnrc1, Pole4, Popdc2, Ppm1b, Ppp1cb, Ppp1cc, Ppp1r1b, Ppp2ca, Prpsap2, Psmc5, Psmd11, Psmd6, Pts, Pttg1ip, Pxmp4, Rab11a, Rab11b, Rab17,
Rack1, Ranbp1, Rap1gap, Rb1, Rfk, RGD1564906, Rheb, Rin2, Rnf19a, Rnh1, Rnpep, Rpl10, Rpl10a, Rpl39, Rpl6, Rps11, Rps15, Rps20, Rps3a, Rps6, Rpsa, Rraga, S100a1, S100a16, S100a4,
Sdcbp, Sds, Selenop, Serp1, Serping1, Serpini2, Shb, Sik1, Slc13a2, Slc16a1, Slc22a12, Slc22a5, Slc25a10, Slc25a20, Slc25a25, Slc25a3, Slc27a2, Slc37a4, Slc38a2, Slc38a3, Slc3a1, Slc3a2, Slco1a1, Smad5, Snx2,
Snx5, Spon1, Spp1, Spp2, Srsf11, Srsf5, Stat3, Stk10, Suclg1, Sult1a1, Swi5, Tff3, Tgif1, Tmbim6, Tmem150a, Tmem176a, Tmem252, Tmem50a, Tmlhe, Tnfrsf12a, Tpm4, Tpt1, Tsc22d1, Tsc22d3, Tspan8,
Tst, Tubb5, Txnip, Ube2b, Ugdh, Usp2, Vdac2, Vdr, Vmp1, Vnn1, Wbp2, Xpo1, Xylb, Ythdf3, Ywhah, Zeb1, Zfp354a, Zfp36, Zfp36l1

Down-regulated or lower (281):
Aadat, Abhd14a, Abhd17c, Acy1, Adss2, Aifm1, Akr1a1, Akr7a3, Aldh6a1, Angel2, Ankrd46, Arl2bp, Arpc1a, Atp1b1, Atp5f1a, Atp5f1c, Atp5mc1, Atp5mc3, Atp5po, Atp6ap2, Atp6v0b, Atp6v0e2, Atp6v1a, Banf1, Bckdhb,
Bdh2, Bkgd, Btf3, C13h1orf115, C1h11orf58, C1qbp, C5h1orf210, Calml4, Cd302, Cd74, Cdip1, Ceacam9, Cept1, Cfl1, Ciao2a, Cisd1, Cisd2, Cisd3, Cmbl, Cmpk1, Cndp1, Cnpy3, Coa5, Col4a5, Col6a3,
Commd8, Copz1, Cotl1, Cox7a2l, Crtap, Cryz, Csde1, Cstb, Ctdsp1, Cul3, Cuta, Cxcl12, Cxxc5, Cycs, Dcxr, Ddc, Defb1, Degs1, Dek, Derl1, Dhrs1, Dnpep, Dpp7, Dusp2, Dusp7,
Echdc1, Echdc2, Eci3, Eef1b2, Eef1g, Ehd1, Eif3g, Eif4g2, Epcam, Eps8, Etnk1, Fads1, Fbln5, Fbxl5, Fbxo9, Fhl1, Flna, Fn3k, Folr1, Fuom, Furin, Fxyd2, Galm, Galnt11, Galnt2,
Gatm, Gc, Gclc, Gdi2, Gga3, Gipc2, Glb1, Gnb1, Gnptg, Gpha2, Grhpr, Grn, Gspt1, Gsta3, Gstp1, Gstt3, Gucy1b2, Hexa, Hibadh, Hmgn1, Hnrnpm, Hsbp1, Hsd11b2, Hspe1, Igsf11,
Irak1, Itm2c, Ivns1abp, Jade1, Jagn1, Katnbl1, Kcna2, Kgd4, Kiaa1191, Klc2, Pnp, Kmt2b, Krt7, Lactb2, Lage3, Larp4b, Lgalsl, Lmbrd1, LOC302085, LOC685548, Lsm14a, Ltap1, Manbal, Mdh2, Mgat4b,
Mgp, Micos10, Mif, Mrfap1, Mrpl15, Mrpl16, Mrpl28, Mrpl53, Mrps12, Mrps25, Mrps33, Msl2, Msmo1, Msrb1, Mta2, Mtch2, Ncbp1, Ndufa3, Ndufa5, Ndufaf7, Ndufaf8, Ndufb11, Ndufb7, Ndufs7, Ndufv2,
Nit1, Nme3, Nnt, Nptxr, Nr0b2, Nr1h3, Nr2f2, Nrep, Nudt16l1, Odc1, Osgin1, Ostf1, Oxa1l, Pacc1, Palm2akap2, Park7, Paxx, Pcbp1, Pecr, Perp, Pfdn1, Pgap6, Plpp2, Pon2, Ppp1r12c,
Prdx1, Prodh2, Prph, Prxl2b, Psma4, Psma5, Psmb3, Psmb7, Psmd4, Psph, Ptcd3, Pyroxd2, Rab3ip, Rbbp6, RGD1561181, Rida, Rnasek, Rnf10, Rpl23, Rps17, Rps19, Rrp7a, Rtl8a, Samm50, Sat2,
Scoc, Sdhb, Sdhd, Selenof, Selenoh, Serf2, Sert1, Sfrp2, Slc17a5, Slc22a1, Slc22a18, Slc25a30, Slc29a3, Slc39a8, Slc40a1, Smagp, Smpd1, Sod1, Sorbs1, Sparc, Sptbn1, St3gal5, Stmn1, Sult1c2a, Tacr1,
Tagln2, Tbca, Tceal9, Tgm2, Tgoln2, Thnsl2, Tln2, Tm9sf2, Tmed7, Tmem205, Tns1, Tram1, Trappc1, Trim35, Tubb4b, Txn1, Txnl4b, Uba2, Ubl3, Ugp2, Umod, Uqcrh, Uso1, Vdac3, Vps51,
Wdfy1, Wdr1, Ybx3, Zc3h15-ps3, Zfand6, Zfp36l2

Gene set: Gentamicin-40 mg/kg in Saline-Rat-Kidney-5d
